# RUNX1 KO MOUSE GSE40155 CREEDSID GENE 1492

Organism: Mus musculus
Source: Enrichr library TF Perturbations Followed by Expression
Set type: genes differentially expressed after knockdown, knockout, mutation or overexpression of the named gene
Resource: http://www.ncbi.nlm.nih.gov/geo/

Up-regulated or higher (286):
Abcg2, Actg1, Actn4, Acvr1b, Adgrg1, Adgrl4, Adipor2, Ank1, Ankrd13a, Ap3s1, Apoe, Arap1, Arhgdib, Arhgef3, Arid1a, Arpc2, B2m, B3gnt2, B4galt1, Btk, Capn2, Casp1, Cbfa2t3, Cbfb, Ccnd3,
Ccng2, Ccni, Cd48, Cd52, Cd74, Cd81, Cd93, Cdc42se2, Cic, Cish, Cited2, Clec4e, Cltc, Cnot1, Cnr2, Col4a1, Col4a2, Copa, Cotl1, Coxfa4, Cpa3, Creg1, Crlf3, CSF2RBP1, Csf3r,
Csgalnact1, Csnk1d, Cst3, Ctdnep1, Cyrib, Dapp1, Dars1, Dazap2, Ddx3x, Dennd5a, Deptor, Dgkz, Dnajb9, Dnmt1, Dock2, Dpf2, Dtnbp1, Dusp1, Dync1h1, Dync1i2, Edem2, Efr3a, Lbp, Eif4a2, Elf1,
Eng, Entrep3, Ep400, Hlf, Esam, Esyt1, Evi2b, F13a1, F2r, Fam117a, Fam174b, Fcgr4, Fermt3, Fhdc1, Fos, Furin, Fut8, Gata2, Gbp2, Gbp7, Gclm, Gdpd3, Gimap1, GIMAP3P, Gimap4,
Gimap6, Git2, Gng10, Gng11, Gp5, Gpbp1, Gpr65, Gsto1, Gyg1, H2bc13, H4c3, Hacd4, Hectd1, Hk1, Hmga2, Hnrnpul1, Hsd17b11, Hsd3b7, Ifi209, Ifitm2, Ifitm3, Il10rb, Il15, Inpp5b, Ist1,
Itga2b, Itga6, Itgb2, Itprid2, Jak1, Jak3, Jchain, Jund, Kctd12, Kit, Klf9, Kmt2a, Kmt2e, Krt80, Lbr, Lcp2, Lgals9, Lmo2, Lrp10, Lyl1, Man2b1, Mapk3, Mapkapk2, Marchf7, Mbnl1,
Mboat7, Meis1, Mki67, Mknk2, Mllt3, Mmp2, Mpo, Mrtfa, Mtmr9, Muc13, Nckap1, Ncor1, Nedd4, Nefh, Nfkb1, Myc, Nrros, Nt5c3, Nucb1, Pafah2, Pcbp1, Pdcd4, Pde2a, Pde4b, Pdzk1ip1,
Pfn1, Pgap4, Pim1, Pip4k2a, Plek, Plekho2, Plgrkt, Plscr1, Ccn3, Plxnc1, Pml, Pnrc2, Pole, Polr2m, Ppbp, Ppp4c, Prdx4, Prpf8, Psat1, Ptgs1, Ptpn12, Ptprc, Ptpre, Rab11b, Rack1,
Rap1b, Rasa3, Rbm7, Rbms1, Rela, Rere, Rgs18, Rgs19, Ripor1, Rnf130, Rnpepl1, Rpl11, Rpl19, Rpl23a, Rpl26, Rpl38, Rps10, Rps26, Rps5, Rps6ka1, Rsu1, Runx1, Saraf, Sash3, Scamp1,
Scamp3, Selenop, Selenot, Sell, Septin9, Ski, Slbp, Slc12a6, Slc22a3, Slc24a3, Slc4a7, Snx3, Sox6, Spen, Spns2, Srgn, Srm, Srsf4, Ssr3, Stat1, Stat3, Stx3, Sult1a1, Tal1, Tapbp,
Tcn2, Tek, Tfec, Tgfb1, Tgfbr2, Tgm2, Tjp1, Tln1, Tm6sf1, Tmbim1, Tmem176a, Tmem176b, Tmem185b, Tmem71, Tmsb4x, Tor4a, Tpst1, Tpst2, Tpt1, Trappc2, Treml1, Trim47, Tspan14, Ucp2, Uqcrfs1,
Vars1, Vim, Vps28, Wasf2, Xbp1, Xpo6, Ythdf2, Zfp36l2, Zfpm1, Zmynd8, Zyx

Down-regulated or lower (255):
Hdac1, Laptm4b, Cox5b, Rangrf, Psmd2, Cd72, Tkt, Kars1, Zmat2, Ufsp2, Rbbp7, Flna, Wdhd1, Lgals1, Cks2, Crip1, Ddx1, Ccdc90b, Flt3, Mrps33, Polr2l, Cdv3, Ndufs3, Kcnn4, Myl10,
Arap2, Slc25a53, Erh, Hnrnpu, Odc1, Hspe1, Ppa1, Nr2f6, Ppan, Ttc13, Eef2, Gar1, Ltb, Hmgn1, Emb, Nme2, Serpinf1, Rexo2, Acadvl, Hmgb3, Eef1g, Rpl36, Emp1, Ddb1, Ctsl,
Lsp1, Anp32b, Notch1, Dexi, Tuba1a, Tomm5, Pfdn6, Ranbp1, Dmac1, Magoh, Mif, Tmem98, Il18, Naxe, Gins1, Chordc1, Ldhb, Dnajc9, Psmb5, Ahsp, S100a4, Tmem160, Mcm7, Asns, Dynll1,
Rpl28, Slc39a1, Ndufb8, Eef1e1, Aldh1a1, Hsp90ab1, Cct7, Hmgn5, Slc25a4, Rps2, Nudt16l1, Gtf3c4, Adh5, Anxa2, Mlec, Acot1, Ung, Pdha1, Paip2, Arpc5l, Cdk4, Xist, Nudc, Polr3h, Dipk1b,
Ndn, Fbl, Park7, Gga2, Dntt, Abracl, Aprt, Lsm8, Idh2, Gtf2f1, Macroh2a1, Pgrmc1, Hhex, Nkg7, Nsfl1c, Sars1, Haus4, Pglyrp2, Atad3a, Gmnn, Myl6, Snrpd2, Rida, Ndufb6, Rpl15,
Pgk1, Nme1, Use1, Cacybp, Cox4i1, Psmc2, Cyc1, Fbp1, Cox5a, Ahcy, Pgls, Rpl17, Sirt3, Nap1l4, Pisd, Tbxa2r, Itih5, Prdx2, Ctss, Cox6c, Bag1, Gcsam, Nop56, Adnp, Arl3,
Lck, C12ORF10, Lrrc40, Cct3, Rbmxl1, Ptprcap, Hmgxb4, Slc39a6, Mrpl18, Tpi1, Pdcd5, Nr1i3, Ndufa1, Hspd1, Snu13, Eif4b, Dctpp1, Grpel1, Mcm5, Fabp5, Mrpl24, Ei24, Hmgcs1, Gnl3, Fxn,
Psmb3, Ptma, Klf1, Ezh2, Mcm4, Psmd14, Dnajb1, Ndufa9, Ubac1, Xrcc6, Npc2, Dtd1, Hells, Stmn1, Phb2, Msl2, Rars1, Il1r1, Mpeg1, Cct6a, Hemgn, Mthfd1, Ppp1r14b, Syce2, Nudt1,
Snhg8, Nucleolin, Eif3g, Cdk5rap3, Impdh2, Dusp16, Mrps28, B3gnt5, Romo1, Higd2a, Bex1, Ndufs6, Ipo7, Lyar, Phgdh, Smim14, Trpv2, Hars1, Timeless, Cep19, Apex1, Fkbp3, Ffar2, Pebp1, Chdh,
Ndufv1, Rtp4, Timm10, Sec24d, Blmh, Pbdc1, Ddx4, Samm50, Ube2e1, Glod4, Osbpl1a, Luc7l3, Rpn1, Rilpl2, Smarcc1, Ufc1, Med10, Rpl22l1, Cnbp, Gcsh, Cdc123, Aqp9, Cycs, Vcp, Zbtb7a,
Exosc7, Mrpl12, Fdx1, Ubtf, Malat1

Study: GSE40155
